Set: BRD-K37456065_VU0365114-2_A375_24.0_h_10.0_um
Species: Homo sapiens
Database: Harmonizome dataset LINCS L1000 CMAP Signatures of Differentially Expressed Genes for Small Molecules
Set type: small molecule perturbation
Association: gene-small molecule associations by differential expression of gene following small molecule perturbation
Measurement: gene expression by L1000 assay

Increased expression (84):
- 1060P11.3
- ADM (adrenomedullin)
- ANGPTL2 (angiopoietin like 2)
- ANGPTL4 (angiopoietin like 4)
- ARG2 (arginase 2)
- ATF3 (activating transcription factor 3)
- BCL11A (BCL11 transcription factor A)
- BLNK (B cell linker)
- CCND2 (cyclin D2)
- CHAC1 (ChaC glutathione specific gamma-glutamylcyclotransferase 1)
- CHST2 (carbohydrate sulfotransferase 2)
- CLC (Charcot-Leyden crystal galectin)
- COLEC12 (collectin subfamily member 12)
- CORO1A (coronin 1A)
- CRISP3 (cysteine rich secretory protein 3)
- CTSZ (cathepsin Z)
- DENND1B (DENN domain containing 1B)
- DHRS2 (dehydrogenase/reductase 2)
- DUSP1 (dual specificity phosphatase 1)
- ELANE (elastase, neutrophil expressed)
- EZR (ezrin)
- FAM107A (family with sequence similarity 107 member A)
- FBN2 (fibrillin 2)
- FGL2 (fibrinogen like 2)
- FLNC (filamin C)
- FMOD (fibromodulin)
- FST (follistatin)
- GALNT3 (polypeptide N-acetylgalactosaminyltransferase 3)
- GAS6 (growth arrest specific 6)
- GLUL (glutamate-ammonia ligase)
- GREM1 (gremlin 1, DAN family BMP antagonist)
- H2BC8 (H2B clustered histone 8)
- HCAR3 (hydroxycarboxylic acid receptor 3)
- HEPH (hephaestin)
- HIRA (histone cell cycle regulator)
- HMOX1 (heme oxygenase 1)
- HOMER3 (homer scaffold protein 3)
- IGFBP5 (insulin like growth factor binding protein 5)
- IGHM (immunoglobulin heavy constant mu)
- IL1RN (interleukin 1 receptor antagonist)
- IRAG2 (inositol 1,4,5-triphosphate receptor associated 2)
- ITGA5 (integrin subunit alpha 5)
- JUN (Jun proto-oncogene, AP-1 transcription factor subunit)
- KLF6 (KLF transcription factor 6)
- KRT19 (keratin 19)
- KRT23 (keratin 23)
- LCP1 (lymphocyte cytosolic protein 1)
- LOC100286895 (cell division cycle 27 homolog pseudogene)
- MAN2A1 (mannosidase alpha class 2A member 1)
- MAOA (monoamine oxidase A)
- MME (membrane metalloendopeptidase)
- MMP12 (matrix metallopeptidase 12)
- MMP9 (matrix metallopeptidase 9)
- MNDA (myeloid cell nuclear differentiation antigen)
- MS4A3 (membrane spanning 4-domains A3)
- MUC2 (mucin 2, oligomeric mucus/gel-forming)
- NCAM1 (neural cell adhesion molecule 1)
- NELL2 (neural EGFL like 2)
- PAWR (pro-apoptotic WT1 regulator)
- PDIA3 (protein disulfide isomerase family A member 3)
- PDZK1IP1 (PDZK1 interacting protein 1)
- PRKCB (protein kinase C beta)
- RCBTB2 (RCC1 and BTB domain containing protein 2)
- RGCC (regulator of cell cycle)
- RHOB (ras homolog family member B)
- RHOH (ras homolog family member H)
- S100A12 (S100 calcium binding protein A12)
- S100P (S100 calcium binding protein P)
- ST6GALNAC2 (ST6 N-acetylgalactosaminide alpha-2,6-sialyltransferase 2)
- STC1 (stanniocalcin 1)
- TBL1X (transducin beta like 1 X-linked)
- TFF1 (trefoil factor 1)
- TFF3 (trefoil factor 3)
- TMEM158 (transmembrane protein 158)
- TNFRSF11B (TNF receptor superfamily member 11b)
- TNNT1 (troponin T1, slow skeletal type)
- TP53I3 (tumor protein p53 inducible protein 3)
- TPST2 (tyrosylprotein sulfotransferase 2)
- TSPAN7 (tetraspanin 7)
- TUBB2A (tubulin beta 2A class IIa)
- WNT5B (Wnt family member 5B)
- ZFP36L1 (ZFP36 like 1 zinc finger CCCH-type)
- ZNF423 (zinc finger protein 423)
- ZNF586 (zinc finger protein 586)

Decreased expression (157):
ADD3, ADGRG6, ADI1, AHR, ANK3, APOD, AQP3, AREG, ARL6IP1, ARL6IP5, ARPP19, ATF1, ATP1A1, ATP2B1, ATP6V0E1, ATP6V0E2, ATP6V1G1, BET1, BRCA1, BST2, CALD1, CAMK2N1, CCNB2, CDH19, CDH2,
CDK1, CDK4, CDKN1B, CENPA, CENPF, CETN3, CFI, CFTR, CHMP4A, CLINT1, CNDP2, COMMD8, CRYZ, CSRP1, CXCL14, CYP1B1, DKK1, DLD, DNAJB1, DNAJC12, DNAJC15, DYNLT3, EPB41L2, ERBB3, ETNK1,
ETV1, FABP7, FASTKD5, FXYD2, FZD6, GGH, GGT1, GNAS, GOLPH3, GPD1L, GSPT2, GSTP1, GTPBP8, GULP1, HOXA10, HOXA5, HOXD1, HSPA1A, IDS, IFI27, IGFBP7, IL13RA2, ITGB5, ITPRID2, KIF14,
KIF2C, KRT10, KRT14, KRT81, KYNU, LACTB2, LAMB1, LAMP2, LANCL1, LAPTM4B, LGALS3BP, LGR4, LIMS1, LUM, MAD2L1, MARCKSL1, MET, MLLT11, MTHFD2, MYO6, NAT1, NBN, NEDD9, NFIB, NNT,
NPY, NR2F2, NRIP1, NSL1, OAT, ORC6, OXCT1, PAICS, PAIP1, PAPSS2, PBK, PCLAF, PEG10, PEX11A, PHF20, PIK3R1, PPA1, PRPF4, PSMG1, QDPR, RALA, RFK, RNF167, RPL27A, RPN2,
RPS11, S100A13, SCG2, SCML1, SERPINE2, SHCBP1, SLC25A4, SLC35A5, SLC75A1, SOAT1, STX1A, SUB1, TCAF1, TCEAL9, TFPI, TFPI2, TGFBR2, TLR4, TM2D3, TM4SF1, TMEM45A, TOP2A, TRAM1, TSNAX, TXNDC9,
UBE2A, UBE2C, UCHL1, URI1, USP1, USP22, WWTR1
